Organism: Homo sapiens
Source: CytoSig, expression response to cytokine treatment

Most responsive genes, best first:
1. Up: PHLDA1, DUSP5, DUSP4, PTGS2, MAFF, PTGER2, DDIT4, SDC4, AQP3, PPP1R15A, PHLDA2, ZFP36, NRP1, ZYX, EPAS1, GEM, CDKN1A, KCTD12, VWA5A, S100A6, IER3, FOSL1, DDIT3, MTMR11, DUSP1, GSN, SQSTM1, SOWAHC, GADD45B, CDK6, MYLIP, ARHGDIB, NQO1, MAP3K5, CBX4, IGFBP6, CHAC1, PRSS23, CITED2, PLTP, B3GALNT1, TGIF1, TGFBR2, BEX1, MEGF9, PITPNC1, SLC3A2, UGDH, TBL1X, CAPG, DNAJC12, KLF6, SLC35G2, IRS2, CRYZ, TMOD1, F2R, KDM7A, JUN, EGR3, MID1IP1, PIM1, CLIP4, PPL, HOMER1, TRIB3, PELI2, FKBP2, AKR1C3, SERPINB8, ERLIN1, EGR1, KRT18, SLC7A11, MYL12A, COQ10B, SLC50A1, TNFSF4, ELK3, ALDOC, BTN3A1, S100A2, YRDC, LPIN1, LRP8, B3GALT2, ARL4C, RAB30, PLXNA2, C1GALT1, ACP6, PLEKHA2, NOL3, POLD4, GYG1, CSTB, ENPP1, DOCK4, PROCR, MGST2, ENC1, PRKCA, ARMCX3, PSMB10, TUBB2A, SOBP, PSMB8, FRY, HIVEP2, IL6ST, GALE, TRAM2, BIN1, UGCG, EEF2, CLCN3, SLC1A5, STK17B, SLC35D2, NAV2, SLC25A6, SLC1A4, AHR, WDR45, EZR, CDKN2B, ECH1, EIF2AK3, MAP1LC3B, HBEGF, INSIG1, SLC20A2, GSTP1, IGBP1, RGS16, FAM3C, GOLPH3L, STK26, MPV17, LRP10, SERPINI1, ERF, SLC30A1, GOLGA2, USP32, ITPR3, PRNP, SASH1, DCHS1, LMNA, AVPI1, ERMP1, C2CD2L, SH2B3, HAX1, ABHD6, NAB2, NFKB2, REEP5, ARG2, CASP4, HERPUD1, TMEM135, NEU1, TSPAN13, TRAF4, C6orf120, EHD3, CSGALNACT2, CDC14A, KLF10, ITPR1, CTSD, TPST2, XBP1, GADD45A, MTSS1, CD63, DENND4A, BTG2, EIF1, ZFP36L1, TNFRSF10B, RORA, STX5, APOC1, MAPK6, SPRED2, MPC1, ZFAND1, PPFIBP1, ENPP4, ARMCX2, HSPA13, GCC2, TNFAIP2, B9D1, MNT, MYO1C, SLC38A1, MCL1, C1RL, FKBP14, SLC4A2, PYGB
2. Down: SMC2, LZTS1, CRIP2, EFNA4, TNS1, LMO7, CEP55, DAPK1, ID3, PDE5A, KIF23, NCAPG, G0S2, MAF, SKP2, SMTN, CCNA2, SPDL1, TPX2, NDC80, THBS3, DIAPH3, PPFIA4, SMAD9, MCM6, ZWINT, RAD51AP1, SACS, GMNN, MKI67, PRC1, RCN3, SLC29A1, GPC1, RMI1, SPAG5, IGFBP4, HMMR, DNMT1, CDC42EP4, KIF18B, CDK14, FSTL3, BARD1, RAD54L, ABAT, MELK, CDKN3, GNAZ, MCM3, CDC20, KPNA2, PXMP4, CCNE2, AP3M2, IGF1R, EHD1, CBX1, TFDP2, CNPY4, CDCA4, LRRC20, CDK2, PLXDC2, CHEK2, PDCD5, CHIC2, TUBB6, FAM110B, PRPS2, IER5, AKAP13, DIXDC1, GGH, CHD7, SAC3D1, CENPA, YWHAH, KIF14, KNTC1, GINS1, STMN1, RAP2B, IDH2, GINS3, ORC6, ATP10D, OGFRL1, MYH10, GRK6, RAN, CCNB1, NT5E, GINS2, SMC3, SLC7A7, HNRNPAB, UAP1, RRM1, PRKD3, POLH, ACTN4, MCM4, TXNIP, RPA1, TUBB4B, ODC1, PLXNA1, RAB23, GCNT1, PSRC1, ZHX3, PRPS1, YPEL1, MCM7, LIMA1, CDKN2C, DCLRE1B, BICC1, TK1, NUSAP1, SLC12A6, MIPEP, SSX2IP, DEK, HELLS, CENPO, AUNIP, UNG, SNX5, MGAT5, GGCT, VASH2, CDC7, RNF126, CDCA3, TBC1D4, FGD6, ROGDI, TOP2A, C2orf68, BCL7A, RGS12, LFNG, DBR1, NCAM1, MED25, MTERF3, GPR161, CCNF, UBR7, ACTL6A, SMC1A, PCYOX1L, ETS1, PLK4, COL18A1, DHFR, ECI1, PIK3R3, NUP155, POU2F1, AFAP1, TAGLN, SNX24, COLGALT1, SSH1, NET1, MPP6, MSRB1, PPIF, RECQL, HMGN1, PLXNC1, PIGA, FAM111A, RFC2, DNAJC9, NASP, RBFOX2, RPA2, RAD51C, MSH6, SUPT16H, CRMP1, WASF1, FOXM1, DUT, EXOSC2, TGFBR1, ENOSF1, DCLK2, AGGF1, DHTKD1, CENPN, STAT1, HADH, POLR2A, MTMR4, DAG1, TUBA1B, KPNB1, EZH2, WDHD1, TUBG1, TWSG1, CEP162, POLA1, SNN, SRSF10, PTTG1, TAF5, TOR3A, CEP250, PHLPP1, LUC7L3, CENPT, REXO2, FAIM, UPF3B, NT5DC2, ARHGAP10, GNAI2, ANKRD6, AHNAK2, PAQR4, HMGB1, CDC23, MBTD1, DPYSL4, WSB1, NDC1, HEATR3, CLK4, ZNF33B, SYNM, CCP110, TSPYL4, ANXA4, STIL, SCCPDH, C1orf112, TPM4, PHF3, PACS2, TRIM37, LRRC40, ACTR3B, RBM17, WDR41, FBXO5, KLC1, ELP4, FKBPL, RAD51, CCNG1, SLBP, ANK2, RIF1, KDM1A, RFC1, MPRIP, NDRG1, TOM1L2, ICMT, ALAD, DLGAP5, MLH1, CHPT1, PLEKHM2, PDPR, CHMP6, MBD4, GIPC1, TRAPPC2L, GSG1, FLNB, LMNB2, DNM1L, ZFYVE21, POLR2I, NTAN1, NUDT15, SIRT7, HILPDA, PAPOLA, BCL2L1, GABPB1, ING2, MACROD1, PNPO, NOTCH1, ZMIZ2, MT1X, NPAT

Cytokine: FGF2